# APTO-253_NCI-H2122

Organism: Homo sapiens
Source: Harmonizome dataset Tahoe Therapeutics Tahoe 100M Perturbation Atlas
Set type: drug perturbation
Association: gene-drug perturbation associations by differential expression of gene following drug perturbation
Measurement: gene expression by RNA-seq

APTO-253 perturbation in NCI-H2122 cell line (Tahoe Therapeutics)

Increased expression (100):
- ZC3HAV1 (zinc finger CCCH-type containing, antiviral 1)
- LMO7 (LIM domain 7)
- SAMD4A (sterile alpha motif domain containing 4A)
- LIMCH1 (LIM and calponin homology domains 1)
- PHLDB2 (pleckstrin homology like domain family B member 2)
- IFIT2 (interferon induced protein with tetratricopeptide repeats 2)
- TXNIP (thioredoxin interacting protein)
- NDRG1 (N-myc downstream regulated 1)
- RIGI (RNA sensor RIG-I)
- RPS19 (ribosomal protein S19)
- FNDC3A (fibronectin type III domain containing 3A)
- ATP1B1 (ATPase Na+/K+ transporting subunit beta 1)
- TPT1 (tumor protein, translationally-controlled 1)
- HERC4 (HECT and RLD domain containing E3 ubiquitin protein ligase 4)
- IFIH1 (interferon induced with helicase C domain 1)
- PHF3 (PHD finger protein 3)
- DDX60 (DExD/H-box helicase 60)
- MAP4K4 (mitogen-activated protein kinase kinase kinase kinase 4)
- SH3KBP1 (SH3 domain containing kinase binding protein 1)
- RPS21 (ribosomal protein S21)
- OASL (2'-5'-oligoadenylate synthetase like)
- HLA-B (major histocompatibility complex, class I, B)
- CDK13 (cyclin dependent kinase 13)
- MUC16 (mucin 16, cell surface associated)
- B2M (beta-2-microglobulin)
- EIF1 (eukaryotic translation initiation factor 1)
- MT2A (metallothionein 2A)
- TAF15 (TATA-box binding protein associated factor 15)
- SDC4 (syndecan 4)
- MYOF (myoferlin)
- SEMA3C (semaphorin 3C)
- GPRC5A (G protein-coupled receptor class C group 5 member A)
- RPS3 (ribosomal protein S3)
- STAT1 (signal transducer and activator of transcription 1)
- MTUS1 (microtubule associated scaffold protein 1)
- ESYT2 (extended synaptotagmin 2)
- RPS25 (ribosomal protein S25)
- APP (amyloid beta precursor protein)
- ERC2 (ELKS/RAB6-interacting/CAST family member 2)
- AFAP1 (actin filament associated protein 1)
- ZNF638 (zinc finger protein 638)
- CD55 (CD55 molecule (Cromer blood group))
- UMAD1 (UBAP1-MVB12-associated (UMA) domain containing 1)
- TENT5A (terminal nucleotidyltransferase 5A)
- NUMB (NUMB endocytic adaptor protein)
- TM4SF1 (transmembrane 4 L six family member 1)
- RPL34 (ribosomal protein L34)
- RPL19 (ribosomal protein L19)
- MGAT5 (alpha-1,6-mannosylglycoprotein 6-beta-N-acetylglucosaminyltransferase)
- TMEM165 (transmembrane protein 165)
- TMF1 (TATA element modulatory factor 1)
- SP100 (SP100 nuclear body protein)
- IFIT3 (interferon induced protein with tetratricopeptide repeats 3)
- SEC31A (SEC31 homolog A, COPII component)
- PMAIP1 (phorbol-12-myristate-13-acetate-induced protein 1)
- HLA-A (major histocompatibility complex, class I, A)
- PFKFB3 (6-phosphofructo-2-kinase/fructose-2,6-biphosphatase 3)
- CHD4 (chromodomain helicase DNA binding protein 4)
- TMPRSS4 (transmembrane serine protease 4)
- IGF1R (insulin like growth factor 1 receptor)
- ZNFX1 (zinc finger NFX1-type containing 1)
- MARCHF6 (membrane associated ring-CH-type finger 6)
- DSCAM (DS cell adhesion molecule)
- ATP2C2 (ATPase secretory pathway Ca2+ transporting 2)
- FNDC3B (fibronectin type III domain containing 3B)
- PKM (pyruvate kinase M1/2)
- WDR7 (WD repeat domain 7)
- AK1 (adenylate kinase 1)
- BNIP3 (BCL2 interacting protein 3)
- NR3C1 (nuclear receptor subfamily 3 group C member 1)
- OGA (O-GlcNAcase)
- ERO1A (endoplasmic reticulum oxidoreductase 1 alpha)
- KRT19 (keratin 19)
- UBE2O (ubiquitin conjugating enzyme E2 O)
- LIMA1 (LIM domain and actin binding 1)
- SLC25A37 (solute carrier family 25 member 37)
- EZR (ezrin)
- NKTR (natural killer cell triggering receptor)
- METTL15 (methyltransferase 15, mitochondrial 12S rRNA N4-cytidine)
- UBE2H (ubiquitin conjugating enzyme E2 H)
- EIF3A (eukaryotic translation initiation factor 3 subunit A)
- MCTP2 (multiple C2 and transmembrane domain containing 2)
- MBNL2 (muscleblind like splicing regulator 2)
- IFIT1 (interferon induced protein with tetratricopeptide repeats 1)
- RPL17-C18orf32 (RPL17-C18orf32 readthrough)
- YTHDC1 (YTH N6-methyladenosine RNA binding protein C1)
- GNAS (GNAS complex locus)
- ANKIB1 (ankyrin repeat and IBR domain containing 1)
- USP34 (ubiquitin specific peptidase 34)
- SMOC1 (SPARC related modular calcium binding 1)
- GLCCI1 (glucocorticoid induced 1)
- RPLP0 (ribosomal protein lateral stalk subunit P0)
- ZSWIM6 (zinc finger SWIM-type containing 6)
- SLC7A2 (solute carrier family 7 member 2)
- ISG15 (ISG15 ubiquitin like modifier)
- AP3B1 (adaptor related protein complex 3 subunit beta 1)
- BRD2 (bromodomain containing 2)
- SRPK2 (SRSF protein kinase 2)
- TPI1 (triosephosphate isomerase 1)
- MEIS2 (Meis homeobox 2)

Decreased expression (100):
- AKAP12 (A-kinase anchoring protein 12)
- NALF1 (NALCN channel auxiliary factor 1)
- GPC6 (glypican 6)
- SPAG9 (sperm associated antigen 9)
- RICTOR (RPTOR independent companion of MTOR complex 2)
- FN1 (fibronectin 1)
- ARHGEF12 (Rho guanine nucleotide exchange factor 12)
- BRWD1 (bromodomain and WD repeat domain containing 1)
- TXNRD1 (thioredoxin reductase 1)
- NEDD4L (NEDD4 like E3 ubiquitin protein ligase)
- INHBA (inhibin subunit beta A)
- VMP1 (vacuole membrane protein 1)
- COL6A3 (collagen type VI alpha 3 chain)
- ELL2 (elongation factor for RNA polymerase II 2)
- PARD3 (par-3 family cell polarity regulator)
- HSP90AB1 (heat shock protein 90 alpha family class B member 1)
- GSK3B (glycogen synthase kinase 3 beta)
- RNF145 (ring finger protein 145)
- MSN (moesin)
- CHD1 (chromodomain helicase DNA binding protein 1)
- LSAMP (limbic system associated membrane protein)
- STRN3 (striatin 3)
- UBR5 (ubiquitin protein ligase E3 component n-recognin 5)
- DNAJC5 (DnaJ heat shock protein family (Hsp40) member C5)
- CDC73 (cell division cycle 73)
- YWHAZ (tyrosine 3-monooxygenase/tryptophan 5-monooxygenase activation protein zeta)
- STC1 (stanniocalcin 1)
- ACSL3 (acyl-CoA synthetase long chain family member 3)
- ANXA2 (annexin A2)
- SETD5 (SET domain containing 5)
- IGF2BP2 (insulin like growth factor 2 mRNA binding protein 2)
- POTEF (POTE ankyrin domain family member F)
- NR6A1 (nuclear receptor subfamily 6 group A member 1)
- ADAMTS6 (ADAM metallopeptidase with thrombospondin type 1 motif 6)
- ZFP36L1 (ZFP36 like 1 zinc finger CCCH-type)
- MMP1 (matrix metallopeptidase 1)
- NPC1 (NPC intracellular cholesterol transporter 1)
- DLC1 (DLC1 Rho GTPase activating protein)
- TIMP2 (TIMP metallopeptidase inhibitor 2)
- FNBP4 (formin binding protein 4)
- ADNP (activity dependent neuroprotector homeobox)
- NBAS (NBAS subunit of NRZ tethering complex)
- HDLBP (high density lipoprotein binding protein)
- FAM13A (family with sequence similarity 13 member A)
- NAV1 (neuron navigator 1)
- EGLN3 (egl-9 family hypoxia inducible factor 3)
- ITGB1 (integrin subunit beta 1)
- FRMD6 (FERM domain containing 6)
- ANKRD17 (ankyrin repeat domain 17)
- MYCBP2 (MYC binding protein 2)
- PAFAH1B1 (platelet activating factor acetylhydrolase 1b regulatory subunit 1)
- FMNL2 (formin like 2)
- RLF (RLF zinc finger)
- UAP1 (UDP-N-acetylglucosamine pyrophosphorylase 1)
- PGK1 (phosphoglycerate kinase 1)
- RUNX1 (RUNX family transcription factor 1)
- PABPC1 (poly(A) binding protein cytoplasmic 1)
- QKI (QKI, KH domain containing RNA binding)
- HMGCS1 (3-hydroxy-3-methylglutaryl-CoA synthase 1)
- MAP3K20 (mitogen-activated protein kinase kinase kinase 20)
- PRELID2 (PRELI domain containing 2)
- TPR (translocated promoter region, nuclear basket protein)
- KLHL24 (kelch like family member 24)
- PACS1 (phosphofurin acidic cluster sorting protein 1)
- SEPTIN9 (septin 9)
- NCOA3 (nuclear receptor coactivator 3)
- PRRC2C (proline rich coiled-coil 2C)
- XPO1 (exportin 1)
- BRWD3 (bromodomain and WD repeat domain containing 3)
- CNOT2 (CCR4-NOT transcription complex subunit 2)
- TJP1 (tight junction protein 1)
- RBM39 (RNA binding motif protein 39)
- WAC (WW domain containing adaptor with coiled-coil)
- LAMC2 (laminin subunit gamma 2)
- EIF3H (eukaryotic translation initiation factor 3 subunit H)
- ANKRD28 (ankyrin repeat domain 28)
- TEAD1 (TEA domain transcription factor 1)
- CDC27 (cell division cycle 27)
- EGR1 (early growth response 1)
- RPL31 (ribosomal protein L31)
- PPP6R3 (protein phosphatase 6 regulatory subunit 3)
- EIF4G2 (eukaryotic translation initiation factor 4 gamma 2)
- TMEM41B (transmembrane protein 41B)
- TM9SF3 (transmembrane 9 superfamily member 3)
- DLG1 (discs large MAGUK scaffold protein 1)
- SBF2 (SET binding factor 2)
- MXD1 (MAX dimerization protein 1)
- TPM3 (tropomyosin 3)
- MDM2 (MDM2 proto-oncogene)
- ZXDC (ZXD family zinc finger C)
- CUX1 (cut like homeobox 1)
- CSDE1 (cold shock domain containing E1)
- ETS1 (ETS proto-oncogene 1, transcription factor)
- PIAS1 (protein inhibitor of activated STAT 1)
- SRSF11 (serine and arginine rich splicing factor 11)
- MED13L (mediator complex subunit 13L)
- YWHAB (tyrosine 3-monooxygenase/tryptophan 5-monooxygenase activation protein beta)
- TAX1BP1 (Tax1 binding protein 1)
- OSMR (oncostatin M receptor)
- TMOD3 (tropomodulin 3)
